Fluvoxamine (maleate)_HCT15
Homo sapiens, Harmonizome dataset Tahoe Therapeutics Tahoe 100M Perturbation Atlas

Fluvoxamine (maleate) perturbation in HCT15 cell line (Tahoe Therapeutics)

Set type: drug perturbation
Association: gene-drug perturbation associations by differential expression of gene following drug perturbation
Measurement: gene expression by RNA-seq

Increased expression (100):
- FTL (ferritin light chain)
- FTH1 (ferritin heavy chain 1)
- TPM3 (tropomyosin 3)
- SRRM2 (serine/arginine repetitive matrix 2)
- GOLGA4 (golgin A4)
- RPS12 (ribosomal protein S12)
- PCBP2 (poly(rC) binding protein 2)
- EEF2 (eukaryotic translation elongation factor 2)
- RPS3 (ribosomal protein S3)
- KTN1 (kinectin 1)
- PPP1R15A (protein phosphatase 1 regulatory subunit 15A)
- ISG15 (ISG15 ubiquitin like modifier)
- BNIP3L (BCL2 interacting protein 3 like)
- PLAUR (plasminogen activator, urokinase receptor)
- LOC102724023 (glutamine amidotransferase class 1 domain containing 3B)
- ZC3H12B (zinc finger CCCH-type containing 12B)
- MYH9 (myosin heavy chain 9)
- TPI1 (triosephosphate isomerase 1)
- P4HB (prolyl 4-hydroxylase subunit beta)
- PNISR (PNN interacting serine and arginine rich protein)
- ATF4 (activating transcription factor 4)
- DNAJC5 (DnaJ heat shock protein family (Hsp40) member C5)
- RBM39 (RNA binding motif protein 39)
- MIDN (midnolin)
- KDM6A (lysine demethylase 6A)
- LUC7L3 (LUC7 like 3 pre-mRNA splicing factor)
- SCFD1 (sec1 family domain containing 1)
- TJP1 (tight junction protein 1)
- TPR (translocated promoter region, nuclear basket protein)
- VMP1 (vacuole membrane protein 1)
- SRSF11 (serine and arginine rich splicing factor 11)
- WSB1 (WD repeat and SOCS box containing 1)
- TMF1 (TATA element modulatory factor 1)
- SON (SON DNA and RNA binding protein)
- HSP90AB1 (heat shock protein 90 alpha family class B member 1)
- RBM25 (RNA binding motif protein 25)
- IFIT2 (interferon induced protein with tetratricopeptide repeats 2)
- ZFP36 (ZFP36 zinc finger CCCH-type)
- HDAC8 (histone deacetylase 8)
- COG6 (component of oligomeric golgi complex 6)
- AKAP9 (A-kinase anchoring protein 9)
- SRRM1 (serine and arginine repetitive matrix 1)
- SET (SET nuclear proto-oncogene)
- ITGA2 (integrin subunit alpha 2)
- RPS2 (ribosomal protein S2)
- NPM1 (nucleophosmin 1)
- USP9X (ubiquitin specific peptidase 9 X-linked)
- MT2A (metallothionein 2A)
- KDELR1 (KDEL endoplasmic reticulum protein retention receptor 1)
- FLNA (filamin A)
- EIF3A (eukaryotic translation initiation factor 3 subunit A)
- ZNF638 (zinc finger protein 638)
- B2M (beta-2-microglobulin)
- GPX4 (glutathione peroxidase 4)
- YTHDC1 (YTH N6-methyladenosine RNA binding protein C1)
- SYNCRIP (synaptotagmin binding cytoplasmic RNA interacting protein)
- GLYR1 (glyoxylate reductase 1 homolog)
- RPS7 (ribosomal protein S7)
- CCNL1 (cyclin L1)
- WDPCP (WD repeat containing planar cell polarity effector)
- KIF1B (kinesin family member 1B)
- ANKRD11 (ankyrin repeat domain 11)
- MYL6 (myosin light chain 6)
- ARRDC3 (arrestin domain containing 3)
- SLC7A11 (solute carrier family 7 member 11)
- GOLGB1 (golgin B1)
- TXNIP (thioredoxin interacting protein)
- RPL3 (ribosomal protein L3)
- DSCAM (DS cell adhesion molecule)
- ANKRD36 (ankyrin repeat domain 36)
- HSPA9 (heat shock protein family A (Hsp70) member 9)
- SECISBP2L (SECIS binding protein 2 like)
- UBASH3B (ubiquitin associated and SH3 domain containing B)
- SF3B1 (splicing factor 3b subunit 1)
- SREK1 (splicing regulatory glutamic acid and lysine rich protein 1)
- HNRNPU (heterogeneous nuclear ribonucleoprotein U)
- MLEC (malectin)
- RPS4X (ribosomal protein S4 X-linked)
- DDIT4 (DNA damage inducible transcript 4)
- JMJD1C (jumonji domain containing 1C)
- CSDE1 (cold shock domain containing E1)
- RACK1 (receptor for activated C kinase 1)
- RPL26 (ribosomal protein L26)
- CDK19 (cyclin dependent kinase 19)
- SERINC1 (serine incorporator 1)
- HNRNPA1 (heterogeneous nuclear ribonucleoprotein A1)
- TLN1 (talin 1)
- SF3B2 (splicing factor 3b subunit 2)
- GARS1 (glycyl-tRNA synthetase 1)
- TMSB10 (thymosin beta 10)
- IGFBP6 (insulin like growth factor binding protein 6)
- ANGPTL4 (angiopoietin like 4)
- EIF4G2 (eukaryotic translation initiation factor 4 gamma 2)
- CWC15 (CWC15 spliceosome associated protein)
- VEGFA (vascular endothelial growth factor A)
- EIF5B (eukaryotic translation initiation factor 5B)
- CSNK1A1 (casein kinase 1 alpha 1)
- AKAP12 (A-kinase anchoring protein 12)
- RBM26 (RNA binding motif protein 26)
- TMEM59 (transmembrane protein 59)

Decreased expression (100):
- GAPDH (glyceraldehyde-3-phosphate dehydrogenase)
- PTMA (prothymosin alpha)
- AHNAK (AHNAK nucleoprotein)
- FAT1 (FAT atypical cadherin 1)
- TPT1 (tumor protein, translationally-controlled 1)
- ACTG1 (actin gamma 1)
- PABPC1 (poly(A) binding protein cytoplasmic 1)
- RPS24 (ribosomal protein S24)
- TPM4 (tropomyosin 4)
- KRT8 (keratin 8)
- TUBA1B (tubulin alpha 1b)
- KPNB1 (karyopherin subunit beta 1)
- HNRNPA2B1 (heterogeneous nuclear ribonucleoprotein A2/B1)
- HSPA5 (heat shock protein family A (Hsp70) member 5)
- MKI67 (marker of proliferation Ki-67)
- S100A10 (S100 calcium binding protein A10)
- HMGB1 (high mobility group box 1)
- SCD (stearoyl-CoA desaturase)
- RPS8 (ribosomal protein S8)
- SERINC5 (serine incorporator 5)
- CCND1 (cyclin D1)
- NDRG1 (N-myc downstream regulated 1)
- SMC4 (structural maintenance of chromosomes 4)
- RAB1A (RAB1A, member RAS oncogene family)
- NFAT5 (nuclear factor of activated T cells 5)
- ARL6IP1 (ARL6 interacting reticulophagy regulator 1)
- FHIT (fragile histidine triad diadenosine triphosphatase)
- HMGA2 (high mobility group AT-hook 2)
- PATJ (PATJ crumbs cell polarity complex component)
- PFKFB4 (6-phosphofructo-2-kinase/fructose-2,6-biphosphatase 4)
- TUBB (tubulin beta class I)
- DLG1 (discs large MAGUK scaffold protein 1)
- DCBLD2 (discoidin, CUB and LCCL domain containing 2)
- RPL7A (ribosomal protein L7a)
- PTK2 (protein tyrosine kinase 2)
- FAF1 (Fas associated factor 1)
- RPS11 (ribosomal protein S11)
- RPL8 (ribosomal protein L8)
- NUCKS1 (nuclear casein kinase and cyclin dependent kinase substrate 1)
- NPEPPS (aminopeptidase puromycin sensitive)
- TAOK1 (TAO kinase 1)
- S100A6 (S100 calcium binding protein A6)
- HDLBP (high density lipoprotein binding protein)
- LOC112694756 (uncharaterized LOC112694756)
- CACNB4 (calcium voltage-gated channel auxiliary subunit beta 4)
- IMMP2L (inner mitochondrial membrane peptidase subunit 2)
- RPL34 (ribosomal protein L34)
- ENO1 (enolase 1)
- PKM (pyruvate kinase M1/2)
- ANLN (anillin, actin binding protein)
- RPL38 (ribosomal protein L38)
- HNRNPK (heterogeneous nuclear ribonucleoprotein K)
- GNB1 (G protein subunit beta 1)
- LMNA (lamin A/C)
- DIAPH3 (diaphanous related formin 3)
- TMEM123 (transmembrane protein 123)
- RPS25 (ribosomal protein S25)
- WWOX (WW domain containing oxidoreductase)
- PRKDC (protein kinase, DNA-activated, catalytic subunit)
- CADPS (calcium dependent secretion activator)
- RPS23 (ribosomal protein S23)
- CD2AP (CD2 associated protein)
- RPLP0 (ribosomal protein lateral stalk subunit P0)
- FUS (FUS DNA/RNA binding protein)
- PTGES3 (prostaglandin E synthase 3)
- RPS6 (ribosomal protein S6)
- CENPF (centromere protein F)
- APBB2 (amyloid beta precursor protein binding family B member 2)
- MGAT5 (alpha-1,6-mannosylglycoprotein 6-beta-N-acetylglucosaminyltransferase)
- YWHAB (tyrosine 3-monooxygenase/tryptophan 5-monooxygenase activation protein beta)
- MCL1 (MCL1 apoptosis regulator, BCL2 family member)
- RPL32 (ribosomal protein L32)
- RPL6 (ribosomal protein L6)
- DSG2 (desmoglein 2)
- SEPTIN10 (septin 10)
- PDIA3 (protein disulfide isomerase family A member 3)
- XPO1 (exportin 1)
- FRAS1 (Fraser extracellular matrix complex subunit 1)
- RPS21 (ribosomal protein S21)
- RAD51B (RAD51 paralog B)
- PRRC2B (proline rich coiled-coil 2B)
- EIF4G3 (eukaryotic translation initiation factor 4 gamma 3)
- MYOF (myoferlin)
- SLC38A2 (solute carrier family 38 member 2)
- NF1 (neurofibromin 1)
- GNAS (GNAS complex locus)
- AGAP1 (ArfGAP with GTPase domain, ankyrin repeat and PH domain 1)
- SMYD3 (SET and MYND domain containing 3)
- TAS2R14 (taste 2 receptor member 14)
- ZNRF3 (zinc and ring finger 3)
- LARP1 (La ribonucleoprotein 1, translational regulator)
- EXPH5 (exophilin 5)
- SLC2A3 (solute carrier family 2 member 3)
- MYO9A (myosin IXA)
- P4HA1 (prolyl 4-hydroxylase subunit alpha 1)
- RPS29 (ribosomal protein S29)
- DEK (DEK proto-oncogene)
- MSI2 (musashi RNA binding protein 2)
- ERO1A (endoplasmic reticulum oxidoreductase 1 alpha)
- PIK3C2A (phosphatidylinositol-4-phosphate 3-kinase catalytic subunit type 2 alpha)
